Organism: Homo sapiens
Source: Harmonizome dataset LINCS L1000 CMAP CRISPR Knockout Consensus Signatures
Set type: gene perturbation
Association: gene-gene associations by differential expression of gene A following perturbation of gene B
Measurement: gene expression by L1000 assay

Increased expression (250):
LCN2 IFI27 CXCL8 CRYAB ATF3 ISG15 HSPA1A TM4SF1 GPRC5A CLTB MVP S100P DKK1 SGK1 IFI6 IFIT1 RGCC CDKN1A MGP MX1 AKR1B10 SLPI FABP4 S100A9 PTGS2
POLDIP2 HSPB8 FOSB LY96 LGALS3BP CLIC5 MIR22HG TACSTD2 IFIT3 TNFSF10 IFI44 MX2 BST2 CLEC2B HMOX1 TSPAN1 SLC6A14 BEX4 S100A11 CYP4B1 CNTN1 KRT23 IFITM1 IFI44L SIK1
SAT1 EEF1A2 AKAP8 GPR137B F2RL1 MFAP5 TNNC1 PI3 ECM1 IER5 PDZK1IP1 CXCL14 RASSF2 FCGBP PIGP FOLR1 ANXA3 CCL20 CEACAM6 GAPDH SERPINB1 IFITM3 SEMA3C MAFF MT1X
SST PTGDS ARHGEF3 ANXA1 CRK VAMP8 PPP1R15A RSAD2 FHL1 AREG SP100 MT1F H2AC6 GDF15 S100A8 JPT1 KRT7 PALLD ATP6V0B TRIM16 TCTA S100A7 SNHG32 S100A10 RGS10
YIPF5 L1CAM SLC67A1 ZMAT3 ACTA2 CLCA4 INAVA OAS1 BEX3 AMOTL2 KLF6 RPS27L TENT5A PYCARD ELF1 ITIH5 ACKR3 CLEC3B SEMA3B SLC7A11 LGALS3 DDA1 AMDHD2 SAMD9 ALOX5AP
TNFAIP3 TNFRSF21 DEFB1 GCNT3 TPM4 KLF5 AKIRIN1 PMAIP1 HTRA1 GSTP1 LUM STMN2 LIF TNFRSF12A FOSL2 BAX KYNU MT1E EMP1 GSN MXRA5 ISG20 LAMB3 H2BC12 TP53I3
SP110 ATP6V1G1 PLAU IFI35 MT1G PSCA ETHE1 RELB MAP1LC3B ALDH3B1 GPNMB TUBA4A TNFRSF10B FHL2 AOC1 DHRS9 KLF4 ATP6V0E1 AKAP12 PHLDA2 SERPINB8 HSPB1 AZGP1 CTSD SRPX2
GPX3 ASS1 CEACAM1 MYO1B H1-2 AK4 MT2A TNFSF13 C1QA ANXA2P2 HACD1 UBE2L6 RAB11FIP1 H2BC5 CTSS COQ10B HBEGF OASL IL6 ARPC3 PARP12 ZIC1 EGFL6 NR4A2 AP1S1
PLLP CRABP2 PRNP SOWAHC ABLIM1 NFKBIA RNF7 TUFT1 HK2 MYOF KLF2 REEP5 YPEL5 JUNB STAT1 GGT1 ATOX1 RPP38 CSGALNACT1 WFDC1 RND3 LAMA2 SPOCK2 GAA PRSS23
RTN2 EVI2A NT5C2 IL32 CASP10 UPP1 PERP C1S AHR PLK3 RHOF EDN3 OPTN SERPINA3 MAB21L2 TIMP2 TMED3 CDV3 HERC5 PLK2 SPARCL1 CYB5R1 LSM8 TMEM243 KLK5

Decreased expression (249):
SSBP2, CDC20, RRAGA, WASHC4, SIRT3, HSD11B1, KIF20A, FASN, KANK2, POLE2, TOP2A, IMPA2, PAK1, LMNB2, MCM5, SUV39H1, H2AX, SORL1, SMC2, FAM13A, HMGB1, NTS, ASPM, ANP32E, CBX5,
RXRA, FOXM1, WDR7, HMGCS1, AKAP7, PSIP1, HMGB2, NEK2, SKP2, NUSAP1, RAPSN, LIG1, INSIG1, ZNF22, CCNF, MYBL1, CCNB1, MAGED1, MCM6, TRMT5, DLGAP5, RERE, LBR, TRIB2, VEGFA,
CD81, HMGN5, H1-0, FEN1, FGFR3, TMEM158, FANCL, FOCAD, DPYD, PRPF4, APLP2, SYBU, TARDBP, RPA1, NUCKS1, HMGB3, ALDH2, DNM1L, EZH2, SAP30, PRC1, PRKCA, DDAH1, IDO1, NUP107,
THAP12, CROCCP2, CDC25B, NUDT11, SLC3A1, GCA, MYB, RCBTB1, CNN3, GARS1, CHKB, JPT2, NEMP1, LEPR, CKS1B, CHI3L1, LMNB1, H2AZ1, CD9, PNKP, SRSF1, SYNE2, SLC6A8, RACGAP1, C6,
GINS1, CXCL9, H1-10, MCM2, OSBPL8, JCHAIN, FAM3C, SMARCA4, FBXO3, SALL1, ARL6IP1, CPA3, MCM3, DHCR7, HS2ST1, MTCL1, CIT, CAAP1, CPSF1, LUC7L3, RFC3, TK1, MRPS2, SLC37A4, HMG20B,
ELP1, SMC1A, RANBP1, SLC27A5, ANO1, PRKDC, HPF1, TPSAB1, VRK1, XYLT1, ST3GAL6, AZU1, DHFR, TIMELESS, NPY1R, FANCG, SPEN, NARS2, ZBTB20, HP, VAMP1, APMAP, TLE1, GINS2, CEP83,
SUB1, PTBP1, CYP1B1, TPX2, STMN1, HCRT, DNAJA3, ICMT, SKIC3, BIRC5, PLCB3, MDC1, ZBTB18, MSANTD2, HADHA, ACSM3, NREP, DNMT1, UNC119B, RAB11FIP2, MTARC2, CSAD, LGR5, FMO3, LTA4H,
PCK1, GABBR1, CHEK2, PTGER3, KIF18B, MELK, PTTG1, MPHOSPH9, TACC3, STEAP3, KIF4A, HNRNPA1, RSAD1, NPC1, ACO1, ALDH1A2, IFT74, CENPF, KLHDC2, ADAMTS3, CS, IKZF1, MCOLN1, CDC45, SERPINE2,
NFIB, DCXR, CBR4, UNG, CIAO3, GBA1LP, LRIG1, SAXO6, CD8A, HELLS, GRAMD1C, FBXW2, METTL3, KIF15, MRTFB, IQSEC1, ZNF204P, SLC2A4RG, FUT1, HGSNAT, DMXL2, NPTN, OTUD3, CDT1, DEPP1,
DPY19L2P2, GPR37, NCAPD3, GPSM2, ADCY1, GSTA4, PTK2, PHKA2, BANK1, PACSIN2, TSEN2, MLEC, PPM1B, AP2S1, HMGN2, SCGB1D2, MTHFD1, TMT1A, COPS7A, FADS1, LDB2, NEO1, CDKN3, SLC15A2

Gene set: IGSF23
immunoglobulin superfamily member 23 (NCBI Entrez Gene Database, 147710)
Link: https://ncbi.nlm.nih.gov/gene/147710
